Organism: Homo sapiens
Source: Harmonizome dataset Tahoe Therapeutics Tahoe 100M Perturbation Atlas
Set type: drug perturbation
Association: gene-drug perturbation associations by differential expression of gene following drug perturbation
Measurement: gene expression by RNA-seq

Increased expression (100):
HSP90AB1 UACA HSP90AA1 TSC22D2 HNRNPA2B1 HDAC9 RPS12 ADAM9 TRIO POLR2B KMT2C ZNF292 PGAP1 FNDC3B KMT2E NPM1 PCBP2 PTMA PDS5B NCKAP1 HNRNPU HSPD1 TPM3 IMMP2L B4GALT5
ANKRD11 KDM6A ID2 RERE SET PDE4D RAPGEF2 ADGRL2 YWHAE ITGB1 HNRNPM NAMPT DYRK1A LAMC1 CFL2 CCNL1 LUC7L3 CDC73 MKLN1 DST RAI1 RREB1 WDR43 DNAJC5 SFPQ
CDC42BPA B2M RASAL2 MACF1 ACSL3 LRRC4C PUM1 BZW1 NFAT5 FUBP1 RPL9 RBM33 VIM SEMA3A MAP4K4 GPBP1 SREK1 ENAH CAMTA1 MEMO1 NTM SMG1 PICALM DSCAM LHFPL6
NAP1L1 SPAG9 DHX9 HNRNPA3 MYH9 FNBP4 MYO10 TCEA1 SRSF11 MED13L BCLAF1 SOX5 SMURF2 SBF2 TOMM20 ANXA1 RPL37A SNX6 MYOF RAD23B SRRM2 GALNTL6 MIER1 RPS2 RPS6KC1

Decreased expression (100):
- GAPDH (glyceraldehyde-3-phosphate dehydrogenase)
- HSPA5 (heat shock protein family A (Hsp70) member 5)
- TMSB10 (thymosin beta 10)
- ACTG1 (actin gamma 1)
- CADM2 (cell adhesion molecule 2)
- RPS16 (ribosomal protein S16)
- POLR2A (RNA polymerase II subunit A)
- CDH6 (cadherin 6)
- RPLP1 (ribosomal protein lateral stalk subunit P1)
- MEIS2 (Meis homeobox 2)
- ELF2 (E74 like ETS transcription factor 2)
- ACTN4 (actinin alpha 4)
- PHIP (PHIP subunit of CUL4-Ring ligase complex)
- FBL (fibrillarin rRNA 2'-O-methyltransferase)
- MDK (midkine)
- TPT1 (tumor protein, translationally-controlled 1)
- TOP2A (DNA topoisomerase II alpha)
- EMP1 (epithelial membrane protein 1)
- GPC3 (glypican 3)
- SEMA3D (semaphorin 3D)
- MKI67 (marker of proliferation Ki-67)
- FOXP2 (forkhead box P2)
- RAD51B (RAD51 paralog B)
- HMGB1 (high mobility group box 1)
- RPL34 (ribosomal protein L34)
- CNRIP1 (cannabinoid receptor interacting protein 1)
- CLTC (clathrin heavy chain)
- UBB (ubiquitin B)
- RPL19 (ribosomal protein L19)
- CKAP2 (cytoskeleton associated protein 2)
- LOC112694756 (uncharaterized LOC112694756)
- HSPB1 (heat shock protein family B (small) member 1)
- FAM171B (family with sequence similarity 171 member B)
- CDH10 (cadherin 10)
- R3HDM1 (R3H domain containing 1)
- TAS2R14 (taste 2 receptor member 14)
- ASNS (asparagine synthetase (glutamine-hydrolyzing))
- RPS4X (ribosomal protein S4 X-linked)
- RPS19 (ribosomal protein S19)
- MYL12B (myosin light chain 12B)
- HSP90B1 (heat shock protein 90 beta family member 1)
- FSCN1 (fascin actin-bundling protein 1)
- RPL38 (ribosomal protein L38)
- PPDPF (pancreatic progenitor cell differentiation and proliferation factor)
- SLIT2 (slit guidance ligand 2)
- TMTC2 (transmembrane O-mannosyltransferase targeting cadherins 2)
- PHF21A (PHD finger protein 21A)
- RPL36A (ribosomal protein L36a)
- RPL35A (ribosomal protein L35a)
- MAP4K3 (mitogen-activated protein kinase kinase kinase kinase 3)
- BRWD1 (bromodomain and WD repeat domain containing 1)
- MYL12A (myosin light chain 12A)
- LOC102724023 (glutamine amidotransferase class 1 domain containing 3B)
- STAG2 (STAG2 cohesin complex component)
- MARCKS (myristoylated alanine rich protein kinase C substrate)
- HMGB2 (high mobility group box 2)
- CTNNA2 (catenin alpha 2)
- LMAN1 (lectin, mannose binding 1)
- CMSS1 (cms1 ribosomal small subunit homolog)
- RBBP6 (RB binding protein 6, ubiquitin ligase)
- DDIT3 (DNA damage inducible transcript 3)
- PDIA3 (protein disulfide isomerase family A member 3)
- GLG1 (golgi glycoprotein 1)
- CALM3 (calmodulin 3)
- GNB1 (G protein subunit beta 1)
- PDIA4 (protein disulfide isomerase family A member 4)
- NR2F1 (nuclear receptor subfamily 2 group F member 1)
- CENPE (centromere protein E)
- EIF1 (eukaryotic translation initiation factor 1)
- NUSAP1 (nucleolar and spindle associated protein 1)
- ATF4 (activating transcription factor 4)
- LRCH3 (leucine rich repeats and calponin homology domain containing 3)
- HS3ST5 (heparan sulfate-glucosamine 3-sulfotransferase 5)
- LTN1 (listerin E3 ubiquitin protein ligase 1)
- RPS5 (ribosomal protein S5)
- MAP4 (microtubule associated protein 4)
- BAZ2A (bromodomain adjacent to zinc finger domain 2A)
- ATP5F1B (ATP synthase F1 subunit beta)
- PFN1 (profilin 1)
- RPL7 (ribosomal protein L7)
- EIF2S2 (eukaryotic translation initiation factor 2 subunit beta)
- LATS2 (large tumor suppressor kinase 2)
- ECH1 (enoyl-CoA hydratase 1)
- EEF2 (eukaryotic translation elongation factor 2)
- GNS (glucosamine (N-acetyl)-6-sulfatase)
- ZMYM4 (zinc finger MYM-type containing 4)
- ZNF644 (zinc finger protein 644)
- PPIB (peptidylprolyl isomerase B)
- ANXA2 (annexin A2)
- EPHA5 (EPH receptor A5)
- ARIH1 (ariadne RBR E3 ubiquitin protein ligase 1)
- STK4 (serine/threonine kinase 4)
- FAF1 (Fas associated factor 1)
- SLC25A6 (solute carrier family 25 member 6)
- COPB2 (coat protein complex I subunit beta 2)
- PACS1 (phosphofurin acidic cluster sorting protein 1)
- IARS2 (isoleucyl-tRNA synthetase 2, mitochondrial)
- KLHL24 (kelch like family member 24)
- WASL (WASP like actin nucleation promoting factor)
- TWSG1 (twisted gastrulation BMP signaling modulator 1)

Gene list: Pravastatin (sodium)_NCI-H661
Pravastatin (sodium) perturbation in NCI-H661 cell line (Tahoe Therapeutics)
